Organism: Mus musculus
Source: Enrichr library RNAseq Automatic GEO Signatures Mouse
Set type: genes differentially expressed between conditions of a GEO RNA-seq study

Up-regulated or higher (250):
Grn, Vim, Nos2, Rab32, Zfp958, DUSP13, Adss1, Slc9a9, Lrrc8d, Dglucy, Tlr2, Neurl3, Bmf, Tuba8, Foxo3, Anxa2, Aoah, Milr1, Mertk, Col4a1, Ugt1a7c, Trim72, Dpep3, St6gal1, Arhgef3,
Mndal, Mgam, Ptpro, Cmpk2, Zfp608, Sdc3, Galnt9, Lct, Gfra1, Lpar6, Hpse, Pla2g4a, Zfp703, Vapa, Ptk2b, Ndrg1, Trps1, Mctp1, Tmem268, Gm9949, Plekho1, Ms4a7, Chn2, Kif23, Pira2-ps1,
Arhgap24, St3gal1, Tgfbr2, Nfatc1, Abca1, Pde8b, Psap, Tnfsf14, Myo1e, Itgb7, Pik3c2g, Ivns1abp, Tpm4, Sgtb, Prr5l, Cd28, Sema4d, Tle3, Ndst1, Abcc3, Gpr35, GM15440, Clec4a1, Arl8b, Phf11b,
Rfk, Ptgs1, Hacd4, Zfp781b, Slc52a3, Camkk1, Haao, Sytl3, Eepd1, Cd300a, Ggta1, Ablim1, Hexb, Il12rb2, Rhob, Rassf4, Cpeb2, Gal, Ahnak2, Trim30c, Dab2, Ston2, Nudcd3, Wfdc17, Ctss,
Nlrp1b, Tlr9, Fcrl2, Lipa, Stab1, Csf2rb, Trp53inp1, Rgl1, Mafb, Coro1c, Gm9256, Gm42674, Gm5431, Lamp1, Prkch, Eps8, Krt86, Ighv1-74, Ano10, Adgb, Rhov, 6430571L13Rik, Galns, Rap1gap2, Pcyt1a,
Fgl2, Gapt, Hal, Bank1, Ahr, Slc25a15, Gm7694, Pik3ap1, Mgst1, Dgki, Elmo2, Csf2rb2, Cd164, Pon3, Pmaip1, Cdcp1, Gas7, Ptafr, Mitf, Tpd52, Cux1, Ppt1, Ninj1, Lhfpl2, Selenbp2,
Gfi1b, Htr2a, Acsl3, Apmap, Ccdc162, Nupr1, Mtpn, Tmcc3, Clec4n, Gsn, Htra3, Mtss1, Gm13167, Smim3, Cd180, Ccn3, Klra17, Arhgap31, Hif1a, BC021767, Stk24, Hlx, Fbp1, Gngt2, Plk2,
Nfe2l2, Dse, Tub, Snx7, Prkd3, Kcnn4, Cd274, Casp6, Klk1b27, Ksr1, Adgre5, Marchf1, Zmat3, P2ry6, Vwa5a, Abcg1, Inpp5j, Lrp1, Tmem43, Tmem273, Arl4c, Cxcl12, Angptl2, Lair1, Tnfsf9,
Slc38a12, P2rx7, Emp1, Rara, Ccng1, Unc93b1, Trim26, Hmox1, Abhd5, Plgrkt, Cytip, AI607873, Maf, Cst3, Mx1, Irs2, Il15, Sc5d, Hopx, Cdkn1a, Irf8, Tlr7, Filip1l, C1qb, Csf1r,
Parp12, Sirpa, Rgs2, Stard9, Trem2, Slc19a2, Pde7b, Wfdc18, Itgb3, Scarb2, Adipor2, Zfp750, C3ar1, Zfp36l1, Emb, Rcbtb2, Thbd, Eeig2, Cd93, Slc66a3, Socs1, Clec4a3, Rap2b, Fam234a, Cln8

Down-regulated or lower (250):
Ptprs GM42742 Hsd17b8 Zswim5 Ajm1 Msh2 Gspt2 Zfp108 Unc79 RP23-74O12.8 Kcnk12 Fbf1 Gls2 P3h4 Spns2 Gga2 Wdr11 Epcam Prrt2 Rangrf Sack1c Lzts2 Shisa8 Dbp Nt5c3b
H2bc12 Ppm1f Cep131 Celsr3 Erdr1x B3gnt5 Nxn Cox20 Guf1 Pecr Rab34 Pak1 Wdr12 Gm15421 Smpd3 Ankrd27 Ltbp4 Rundc3b Zfp141 Ccdc137 AW146154 Prob1 Tas1r1 Fance Gm10762
Bcan Cbs Adgrl1 Kti12 Ocrl Cyb5rl Ssbp3 Slc1a5 2310030G06Rik Fgd2 Tet1 Gm13669 GM29236 Vash2 Tbc1d17 Zfp932 Abhd14a Adamts17 Rnf123 Gm12112 Atg12 Spag4 Marveld1 Cep164 H4c6
Camsap3 Klf15 Cdh17 Akap12 Fiz1 Pcdhgb2 Elfn2 Zfp692 Tbrg1 A930035D04Rik Mpo Ogdhl Dcst2 Fam98c Lrfn4 Irf2bp1 Spout1 Hsph1 BC017158 Zfp629 L2hgdh Espnl Tbc1d16 Ajuba Ikzf4
Lbhd1 Bcl7a Arhgef25 Orai3 Cspg5 Msi2 Cfap74 Gfi1 Celsr1 Tars2 Pus10 Rtn4r Per3 Pcbd1 Miga1 GM28285 Fbxl19 Rccd1 Eif2ak4 Gphn Gm7670 H1f5 Bzw2 Mgat5 Thop1
Zfp865 Nme4 Nr1d1 Acer2 Sirt3 Il11ra1 Ascl2 Tmem82 Adig Slc28a2 H1f3 Dao Gpd1 Dnajc22 Gm5619 Aebp1 Nrtn Nid2 Prickle1 Acer1 Ankrd63 P3h1 Kmt5c Scarf2 Zfp111
Slc25a35 Ltk Sarm1 Chchd2l2 Klhl22 Asb16 Dipk1b Bcl7c Cacng8 Ydjc Inka1 Nkpd1 Acy1 Polr3e Prodh Epop Cd320 Dnase1 Accs Ercc2 Simc1 Hoxa11 Tmem238 Ms4a3 Doc2g
Gm2606 Slc29a2 Sowahd Stx1a Usp6nl Wdr73 Plvap Bhlha15 Pomt1 Prtn3 Tapbpl Megf8 Pomgnt2 Sec61a2 Clstn3 Gria3 Mri1 Spint2 Ptov1 Idh2 Ctnnd1 Rimbp3 H4c11 Klhl10 Dctd
Gm12960 St8sia5 B4galnt4 Fbxo16 Niban3 Nudt19 Lyrm9 Cyp27a1 Art5 Dync2i2 Atp4a Cyp26c1 Poglut2 Wt1 Bhlhb9 Bace1 Grk3 Isyna1 Arxes2 Megf10 Nefh Tsen54 Vars2 Prrg1 H3c2
Kash5 Gm7278 Slc39a8 Rpp25 Lck H2ac13 Nudt8 Gm3055 Glt1d1 Poglut3 Psph Exosc5 Cited4 Lmo1 Sh2d5 Jmjd1c Cbx6 Oosp1 H3c13 Rcor2 Slc5a6 Klf1 Gca H4c17 Jrk

Set: Effect Jmjd1C Mll-Af9 Leukemia GSE75576 1
Study: GSE75576
